Organism: Homo sapiens
Source: Enrichr library LINCS L1000 Chem Pert
Set type: genes differentially expressed after treatment with a drug or compound
Resource: https://clue.io/

Up-regulated or higher (41):
- AAMDC (adipogenesis associated Mth938 domain containing)
- ACSL3 (acyl-CoA synthetase long chain family member 3)
- ANXA3 (annexin A3)
- CDKN1A (cyclin dependent kinase inhibitor 1A)
- CERS6 (ceramide synthase 6)
- CFB (complement factor B)
- CHI3L1 (chitinase 3 like 1)
- CYBA (cytochrome b-245 alpha chain)
- CYP51A1 (cytochrome P450 family 51 subfamily A member 1)
- DDX3Y (DEAD-box helicase 3 Y-linked)
- DHCR24 (24-dehydrocholesterol reductase)
- DHCR7 (7-dehydrocholesterol reductase)
- DNAJB1 (DnaJ heat shock protein family (Hsp40) member B1)
- EGR1 (early growth response 1)
- EIF1AY (eukaryotic translation initiation factor 1A Y-linked)
- GADD45B (growth arrest and DNA damage inducible beta)
- H2BC12 (H2B clustered histone 12)
- HAL (histidine ammonia-lyase)
- HLA-DQA1 (major histocompatibility complex, class II, DQ alpha 1)
- HMGCR (3-hydroxy-3-methylglutaryl-CoA reductase)
- HMGCS1 (3-hydroxy-3-methylglutaryl-CoA synthase 1)
- HSPA1A (heat shock protein family A (Hsp70) member 1A)
- HSPA6 (heat shock protein family A (Hsp70) member 6)
- IGKC (immunoglobulin kappa constant)
- IGKV1-5 (immunoglobulin kappa variable 1-5)
- IGKV4-1 (immunoglobulin kappa variable 4-1)
- IL1R2 (interleukin 1 receptor type 2)
- INSIG1 (insulin induced gene 1)
- KIF2C (kinesin family member 2C)
- LAPTM4B (lysosomal protein transmembrane 4 beta)
- MICAL2 (microtubule associated monooxygenase, calponin and LIM domain containing 2)
- MSMO1 (methylsterol monooxygenase 1)
- NMU (neuromedin U)
- PEG10 (paternally expressed 10)
- RBP1 (retinol binding protein 1)
- RPS4Y1 (ribosomal protein S4 Y-linked 1)
- SLPI (secretory leukocyte peptidase inhibitor)
- SPON1 (spondin 1)
- TFRC (transferrin receptor)
- TNNT1 (troponin T1, slow skeletal type)
- TOB1 (transducer of ERBB2, 1)

Down-regulated or lower (44):
- ADIRF (adipogenesis regulatory factor)
- ADRB2 (adrenoceptor beta 2)
- AKR1C1 (aldo-keto reductase family 1 member C1)
- APOD (apolipoprotein D)
- AQP3 (aquaporin 3 (Gill blood group))
- ASPH (aspartate beta-hydroxylase)
- ATF1 (activating transcription factor 1)
- BBX (BBX high mobility group box domain containing)
- CA12 (carbonic anhydrase 12)
- CAMK2N1 (calcium/calmodulin dependent protein kinase II inhibitor 1)
- CDC25B (cell division cycle 25B)
- COBLL1 (cordon-bleu WH2 repeat protein like 1)
- CRYBG1 (crystallin beta-gamma domain containing 1)
- CST1 (cystatin SN)
- CXCL14 (C-X-C motif chemokine ligand 14)
- CXCL3 (C-X-C motif chemokine ligand 3)
- CXCL8 (C-X-C motif chemokine ligand 8)
- DKK1 (dickkopf Wnt signaling pathway inhibitor 1)
- DST (dystonin)
- GNLY (granulysin)
- HBB (hemoglobin subunit beta)
- HMGA2 (high mobility group AT-hook 2)
- HOXC6 (homeobox C6)
- IGF2BP3 (insulin like growth factor 2 mRNA binding protein 3)
- IGFBP5 (insulin like growth factor binding protein 5)
- KIF14 (kinesin family member 14)
- LPAR1 (lysophosphatidic acid receptor 1)
- MME (membrane metalloendopeptidase)
- NETO2 (neuropilin and tolloid like 2)
- PLAC8 (placenta associated 8)
- RAB29 (RAB29, member RAS oncogene family)
- RNASE2 (ribonuclease A family member 2)
- SERPINB2 (serpin family B member 2)
- SFRP1 (secreted frizzled related protein 1)
- SMAD3 (SMAD family member 3)
- SMPDL3A (sphingomyelin phosphodiesterase acid like 3A)
- SPARC (secreted protein acidic and cysteine rich)
- SPOCK1 (SPARC (osteonectin), cwcv and kazal like domains proteoglycan 1)
- SPON2 (spondin 2)
- SWAP70 (switching B cell complex subunit SWAP70)
- TFPI (tissue factor pathway inhibitor)
- TGFBR3 (transforming growth factor beta receptor 3)
- ZBTB20 (zinc finger and BTB domain containing 20)
- ZHX2 (zinc fingers and homeoboxes 2)

Gene list: LJP006 MCF10A 3H-XMD11-85H-10
